Organism: Homo sapiens
Source: Harmonizome dataset Carcinogenome Chemical Perturbation Carcinogenicity Signatures
Set type: small molecule perturbation
Association: gene-small molecule perturbation associations by differential expression of gene following small molecule perturbation
Measurement: gene expression by L1000 assay

Increased expression (71):
KLHL21 ATP11B MAMLD1 NOTCH1 CCNA1 CCDC92 MOK PPARG INPP4B GRWD1 HDGFL3 IKBKE CYCS PMM2 MAP7 JADE2 CDC45 SPRED2 DYRK3 SFTPB TFCP2L1 CHN1 SRBD1 NFATC4 ATAD3A
GPATCH8 ZNF593 ADCYAP1 CCNF DHDDS POU4F2 CCDC59 PPA1 PAF1 SEMA6D ZBTB24 NOPCHAP1 ARHGAP5 MTERF3 RIOX1 OR3A3 IL22 PCBP3 POU3F1 CYP27B1 PYCR1 ZNF574 PRMT3 LGI2 TASP1
SLC35A3 LAG3 NAV2 BCAS2 GPR12 METTL13 COL10A1 ASIC4 OR2S2 RNASEH2B IL21 ZNF589 CLOCK SHROOM2 SLC35G2 GRM6 PARVB ZNF507 IFNG IL12RB2 PRKD3

Decreased expression (65):
- IARS2 (isoleucyl-tRNA synthetase 2, mitochondrial)
- LDHD (lactate dehydrogenase D)
- OXA1L (OXA1L mitochondrial inner membrane insertase)
- PUF60 (poly(U) binding splicing factor 60)
- COG7 (component of oligomeric golgi complex 7)
- NT5DC2 (5'-nucleotidase domain containing 2)
- PCNA (proliferating cell nuclear antigen)
- CCNB2 (cyclin B2)
- DNM1L (dynamin 1L)
- NUP85 (nucleoporin 85)
- ABL1 (ABL proto-oncogene 1, non-receptor tyrosine kinase)
- ZMIZ1 (zinc finger MIZ-type containing 1)
- HLA-DMA (major histocompatibility complex, class II, DM alpha)
- FGFR4 (fibroblast growth factor receptor 4)
- DHRS7 (dehydrogenase/reductase 7)
- LLGL2 (LLGL scribble cell polarity complex component 2)
- MRPS7 (mitochondrial ribosomal protein S7)
- TLCD3A (TLC domain containing 3A)
- SNX17 (sorting nexin 17)
- SCRIB (scribble planar cell polarity protein)
- DHTKD1 (dehydrogenase E1 and transketolase domain containing 1)
- CFI (complement factor I)
- ACAA1 (acetyl-CoA acyltransferase 1)
- DTD1 (D-aminoacyl-tRNA deacylase 1)
- ATP6V1D (ATPase H+ transporting V1 subunit D)
- VTI1B (vesicle transport through interaction with t-SNAREs 1B)
- TOR1A (torsin family 1 member A)
- DNAJB6 (DnaJ heat shock protein family (Hsp40) member B6)
- FDXR (ferredoxin reductase)
- RNF167 (ring finger protein 167)
- CIAO2B (cytosolic iron-sulfur assembly component 2B)
- TRAPPC11 (trafficking protein particle complex subunit 11)
- FIS1 (fission, mitochondrial 1)
- SLC9B2 (solute carrier family 9 member B2)
- DENND3 (DENN domain containing 3)
- MILR1 (mast cell immunoglobulin like receptor 1)
- MYF6 (myogenic factor 6)
- ANKRD11 (ankyrin repeat domain 11)
- CALM3 (calmodulin 3)
- GATB (glutamyl-tRNA amidotransferase subunit B)
- TBXAS1 (thromboxane A synthase 1)
- WDR26 (WD repeat domain 26)
- PALB2 (partner and localizer of BRCA2)
- DES (desmin)
- LMBR1L (limb development membrane protein 1 like)
- ZNF274 (zinc finger protein 274)
- ZNF7 (zinc finger protein 7)
- POLR2J3 (RNA polymerase II subunit J3)
- CSRP2 (cysteine and glycine rich protein 2)
- PPFIA2 (PPFI scaffold protein A2)
- AKTIP (AKT interacting protein)
- DZIP1 (DAZ interacting zinc finger protein 1)
- PHYHIP (phytanoyl-CoA 2-hydroxylase interacting protein)
- TMEM230 (transmembrane protein 230)
- NAGPA (N-acetylglucosamine-1-phosphodiester alpha-N-acetylglucosaminidase)
- IGF2BP2 (insulin like growth factor 2 mRNA binding protein 2)
- PAMR1 (peptidase domain containing associated with muscle regeneration 1)
- JPT1 (Jupiter microtubule associated homolog 1)
- TNNI2 (troponin I2, fast skeletal type)
- NRBP1 (nuclear receptor binding protein 1)
- FLNC (filamin C)
- CARHSP1 (calcium regulated heat stable protein 1)
- DOLK (dolichol kinase)
- TNNI1 (troponin I1, slow skeletal type)
- TMEM94 (transmembrane protein 94)

Gene set: CRCGN008_HEPG2_24H:C10
1,1,1-trichloroethane, technical grade 4.88 um perturbation at 24 h in HEPG2 (Carcinogenome)
